# Almonertinib (hydrochloride)_CFPAC-1

Organism: Homo sapiens
Source: Harmonizome dataset Tahoe Therapeutics Tahoe 100M Perturbation Atlas
Set type: drug perturbation
Association: gene-drug perturbation associations by differential expression of gene following drug perturbation
Measurement: gene expression by RNA-seq

Almonertinib (hydrochloride) perturbation in CFPAC-1 cell line (Tahoe Therapeutics)

Increased expression (100):
- LAMB3 (laminin subunit beta 3)
- IGFBP3 (insulin like growth factor binding protein 3)
- EFNA5 (ephrin A5)
- LAMC2 (laminin subunit gamma 2)
- APOL1 (apolipoprotein L1)
- B2M (beta-2-microglobulin)
- LAMA4 (laminin subunit alpha 4)
- CP (ceruloplasmin)
- MAML2 (mastermind like transcriptional coactivator 2)
- MMP7 (matrix metallopeptidase 7)
- IFI27 (interferon alpha inducible protein 27)
- KRT19 (keratin 19)
- TPT1 (tumor protein, translationally-controlled 1)
- PITPNC1 (phosphatidylinositol transfer protein cytoplasmic 1)
- S100A6 (S100 calcium binding protein A6)
- ZSWIM6 (zinc finger SWIM-type containing 6)
- IFI6 (interferon alpha inducible protein 6)
- SAMD4A (sterile alpha motif domain containing 4A)
- CD55 (CD55 molecule (Cromer blood group))
- HLA-B (major histocompatibility complex, class I, B)
- DOCK5 (dedicator of cytokinesis 5)
- EGR1 (early growth response 1)
- ISG15 (ISG15 ubiquitin like modifier)
- SACK1A (scaffolding CK1 anchoring protein A)
- ALCAM (activated leukocyte cell adhesion molecule)
- SYNE2 (spectrin repeat containing nuclear envelope protein 2)
- RPL35A (ribosomal protein L35a)
- RAD51B (RAD51 paralog B)
- ITGA2 (integrin subunit alpha 2)
- MYO1E (myosin IE)
- LMO7 (LIM domain 7)
- SLC6A14 (solute carrier family 6 member 14)
- LCN2 (lipocalin 2)
- PLAT (plasminogen activator, tissue type)
- ZBTB20 (zinc finger and BTB domain containing 20)
- PATJ (PATJ crumbs cell polarity complex component)
- ARHGAP26 (Rho GTPase activating protein 26)
- SERPINB1 (serpin family B member 1)
- SERPINA1 (serpin family A member 1)
- ARHGAP5 (Rho GTPase activating protein 5)
- TMC5 (transmembrane channel like 5)
- CDK6 (cyclin dependent kinase 6)
- NRG3 (neuregulin 3)
- RPL37A (ribosomal protein L37a)
- RASAL2 (RAS protein activator like 2)
- RPS8 (ribosomal protein S8)
- RPL34 (ribosomal protein L34)
- EHBP1 (EH domain binding protein 1)
- AGAP1 (ArfGAP with GTPase domain, ankyrin repeat and PH domain 1)
- HMGA2 (high mobility group AT-hook 2)
- KLF5 (KLF transcription factor 5)
- IGF2BP2 (insulin like growth factor 2 mRNA binding protein 2)
- ITGA6 (integrin subunit alpha 6)
- HLA-A (major histocompatibility complex, class I, A)
- CNRIP1 (cannabinoid receptor interacting protein 1)
- C3 (complement C3)
- RPL31 (ribosomal protein L31)
- RPS17 (ribosomal protein S17)
- PDLIM5 (PDZ and LIM domain 5)
- DCBLD2 (discoidin, CUB and LCCL domain containing 2)
- PDE4D (phosphodiesterase 4D)
- INPP4B (inositol polyphosphate-4-phosphatase type II B)
- RAPGEF2 (Rap guanine nucleotide exchange factor 2)
- OSMR (oncostatin M receptor)
- STAT3 (signal transducer and activator of transcription 3)
- RCOR1 (REST corepressor 1)
- BRIP1 (BRCA1 interacting DNA helicase 1)
- GBE1 (1,4-alpha-glucan branching enzyme 1)
- ATXN1 (ataxin 1)
- KYNU (kynureninase)
- NCKAP5 (NCK associated protein 5)
- RPS3 (ribosomal protein S3)
- NUMB (NUMB endocytic adaptor protein)
- HDAC9 (histone deacetylase 9)
- PRKCA (protein kinase C alpha)
- ARHGAP32 (Rho GTPase activating protein 32)
- EXT1 (exostosin glycosyltransferase 1)
- ATP1B1 (ATPase Na+/K+ transporting subunit beta 1)
- TMTC2 (transmembrane O-mannosyltransferase targeting cadherins 2)
- VCL (vinculin)
- DNAH11 (dynein axonemal heavy chain 11)
- RNF213 (ring finger protein 213)
- LPP (LIM domain containing preferred translocation partner in lipoma)
- RPL9 (ribosomal protein L9)
- TM4SF1 (transmembrane 4 L six family member 1)
- PSEN1 (presenilin 1)
- ADAM8 (ADAM metallopeptidase domain 8)
- TMSB10 (thymosin beta 10)
- PMEPA1 (prostate transmembrane protein, androgen induced 1)
- CMIP (c-Maf inducing protein)
- EGFR (epidermal growth factor receptor)
- GREB1L (GREB1 like retinoic acid receptor coactivator)
- CATSPERB (catsper channel auxiliary subunit beta)
- PARP14 (poly(ADP-ribose) polymerase family member 14)
- NPAS2 (neuronal PAS domain protein 2)
- RPS21 (ribosomal protein S21)
- SVIL (supervillin)
- SLC12A2 (solute carrier family 12 member 2)
- KIF13B (kinesin family member 13B)
- RSAD2 (radical S-adenosyl methionine domain containing 2)

Decreased expression (100):
- ERO1A (endoplasmic reticulum oxidoreductase 1 alpha)
- HSP90B1 (heat shock protein 90 beta family member 1)
- TSC22D2 (TSC22 domain family member 2)
- NAMPT (nicotinamide phosphoribosyltransferase)
- HSPA5 (heat shock protein family A (Hsp70) member 5)
- RBPJ (recombination signal binding protein for immunoglobulin kappa J region)
- GAPDH (glyceraldehyde-3-phosphate dehydrogenase)
- FAM13A (family with sequence similarity 13 member A)
- SPTBN1 (spectrin beta, non-erythrocytic 1)
- ITGB1 (integrin subunit beta 1)
- RBM39 (RNA binding motif protein 39)
- SPAG9 (sperm associated antigen 9)
- ELL2 (elongation factor for RNA polymerase II 2)
- OGA (O-GlcNAcase)
- KMT2E (lysine methyltransferase 2E (inactive))
- HIF1A (hypoxia inducible factor 1 subunit alpha)
- PDIA3 (protein disulfide isomerase family A member 3)
- MT1X (metallothionein 1X)
- PTMA (prothymosin alpha)
- ADAM9 (ADAM metallopeptidase domain 9)
- PABPC1 (poly(A) binding protein cytoplasmic 1)
- KDM5B (lysine demethylase 5B)
- WSB1 (WD repeat and SOCS box containing 1)
- UBA6 (ubiquitin like modifier activating enzyme 6)
- CCNL1 (cyclin L1)
- HILPDA (hypoxia inducible lipid droplet associated)
- CCNY (cyclin Y)
- FTL (ferritin light chain)
- HSP90AB1 (heat shock protein 90 alpha family class B member 1)
- AKAP12 (A-kinase anchoring protein 12)
- ZNF292 (zinc finger protein 292)
- RIOK3 (RIO kinase 3)
- FTH1 (ferritin heavy chain 1)
- UBC (ubiquitin C)
- HELZ (helicase with zinc finger)
- USP3 (ubiquitin specific peptidase 3)
- RAB6A (RAB6A, member RAS oncogene family)
- RLF (RLF zinc finger)
- NDRG1 (N-myc downstream regulated 1)
- GPCPD1 (glycerophosphocholine phosphodiesterase 1)
- FAM162A (family with sequence similarity 162 member A)
- PTPN14 (protein tyrosine phosphatase non-receptor type 14)
- TFG (trafficking from ER to golgi regulator)
- DYRK1A (dual specificity tyrosine phosphorylation regulated kinase 1A)
- RAB1A (RAB1A, member RAS oncogene family)
- CLIP4 (CAP-Gly domain containing linker protein family member 4)
- DHX15 (DEAH-box helicase 15)
- TOP1 (DNA topoisomerase I)
- ANKRD11 (ankyrin repeat domain 11)
- KDM3A (lysine demethylase 3A)
- CANX (calnexin)
- NUP58 (nucleoporin 58)
- FNBP1L (formin binding protein 1 like)
- GPRC5A (G protein-coupled receptor class C group 5 member A)
- PPP1CB (protein phosphatase 1 catalytic subunit beta)
- HOOK2 (hook microtubule tethering protein 2)
- MAP1LC3B (microtubule associated protein 1 light chain 3 beta)
- ERRFI1 (ERBB receptor feedback inhibitor 1)
- COPA (coat protein complex I subunit alpha)
- FOSL1 (FOS like 1, AP-1 transcription factor subunit)
- MATR3 (matrin 3)
- PCBP2 (poly(rC) binding protein 2)
- PDIA6 (protein disulfide isomerase family A member 6)
- CDC73 (cell division cycle 73)
- ATP11B (ATPase phospholipid transporting 11B (putative))
- RNF149 (ring finger protein 149)
- MARCHF6 (membrane associated ring-CH-type finger 6)
- WDR45B (WD repeat domain 45B)
- GFPT1 (glutamine--fructose-6-phosphate transaminase 1)
- RTN4 (reticulon 4)
- UGCG (UDP-glucose ceramide glucosyltransferase)
- SCD (stearoyl-CoA desaturase)
- EIF1 (eukaryotic translation initiation factor 1)
- RSRC2 (arginine and serine rich coiled-coil 2)
- GARS1 (glycyl-tRNA synthetase 1)
- FXR1 (FMR1 autosomal homolog 1)
- MYO1B (myosin IB)
- OSBPL9 (oxysterol binding protein like 9)
- TMEM123 (transmembrane protein 123)
- YTHDC1 (YTH N6-methyladenosine RNA binding protein C1)
- HNRNPU (heterogeneous nuclear ribonucleoprotein U)
- ADM (adrenomedullin)
- QKI (QKI, KH domain containing RNA binding)
- ABI1 (abl interactor 1)
- VEZT (vezatin, adherens junctions transmembrane protein)
- MYOF (myoferlin)
- SLC2A1 (solute carrier family 2 member 1)
- SEC23A (SEC23 homolog A, COPII component)
- SRP54 (signal recognition particle 54)
- DDIT4 (DNA damage inducible transcript 4)
- TRA2A (transformer 2 alpha homolog)
- SUCO (SUN domain containing ossification factor)
- NPTN (neuroplastin)
- ARRDC3 (arrestin domain containing 3)
- MAP1B (microtubule associated protein 1B)
- ZNF207 (zinc finger protein 207)
- RYBP (RING1 and YY1 binding protein)
- PDPK1 (3-phosphoinositide dependent protein kinase 1)
- LRBA (LPS responsive beige-like anchor protein)
- BRD2 (bromodomain containing 2)
